14d TMX
Rattus norvegicus, Enrichr library TG GATES 2020

Set type: genes differentially expressed in rat or human cells and tissues after a compound
Resource: https://toxico.nibiohn.go.jp/english/

Genes (345):
Abcb1a, Abcb9, Abcc3, Abcg5, Abhd2, Acaca, Acadsb, Acly, Acot2, Acot3, Acot4, Acsl3, Acsl5, Acsm2, Acyp1, Adgre5, Adipor2, Agmat, Aifm2, Alas1, Alas2, Alcam, Aldh1a1, Aldh1b1, Alox15,
Alpl, Aplnr, Apmap, Apoa4, App, Aqp9, Arrdc2, Atp1a1, Bcor, Bdh1, Bdh2, Bhlhe40, Bkgd, Bpgm, Bpnt1, Bri3, C11h21orf91, Ca2, Camk2n1, Caprin1, Caprin2, Card10, Cc2d1b, Ccng1, Cct6a,
Cd14, Cd1d1, Cdc25b, Cdc42ep1, Ceacam1, Cep44, Ces1d, Chac1, Chchd4l1, Cidea, Cited2, Cnn3, Cobl, Col4a5, Cped1, Cpt1a, Cr1l, Csrp1, Ctr9, Cxcl11, Cyfip2, Cyp17a1, Cyp2f4, Cyp2j4, Cyp3a18,
Cyp3a2, Cyp3a23-3a1, Cyp3a9, Cyp4a8, Cyp8b1, Daglb, Dapk1, Ddah1, Ddhd1, Decr1, Dennd2a, Dgkd, Dlgap1, Dpy19l3, Dusp6, Echdc3, Eci1, Eepd1, Enpp2, Epb41l5, Ephx1, Eprs1, Esm1, Esrrg, Eva1a,
Fabp5, Fads1, Fads2, Fasn, Fbxo27, Fbxo46, Fcrla, Fhip2a, Fkbp4, Fkbp8, Fmo1, Fmo5, Foxh1, Foxp1, Fpgs, Fxyd2, Fzd1, Fzr1, G0s2, Gabarapl1, Galnt11, Gas6, Gck, Gcnt4, Gdf15,
Gjb2, Glcci1, Gls2, Glyatl2, Gpam, Gpt2, Grtp1, Gsta3, Gypc, H6pd, Hamp, Hbb-b1, Hdhd3, Hes1, Hmgn3, Hsd17b2, Hsd17b7, Hsdl2, Hspb1, Htatip2, Hyal3, Hycc2, Hykk, Icam1, Id1,
Id4, Idi1, Ifi44, Ifit1, Ifit3, Igfals, Igfbp1, Il1rn, Il33, Ildr2, Inhbc, Inhbe, Inmt, Irf7, Irs2, Irs3, Isyna1, Jam3, Jcad, Jun, Kcnb1, Kctd11, Kctd6, Klf10, Klf6,
Klk1c9, Krt18, Lamp1, Lgals8, Lgals9, Lifr, LOC100910949, LOC100912093, LOC100912602, LOC102546572, LOC102546992, LOC102553917, LOC501038, Lrp3, Lrp5, Lysmd2, Mapkapk2, Mast3, Mdfic, Mdm2, Mdp1, Me3, Mecr, METTL7A1, Mgmt,
Micu3, Mid1ip1, Midn, Mknk2, Mmd2, Mme, Mmp24, Mrpl14, Msmo1, E2f2, Mtmr7, Mturn, Mybl1, Myo18a, Naa15, Nap1l1, Nat8, Nbn, Ndst1, Nectin2, Nedd9, Nek6, Net1, Ngdn, Nhej1,
Nherf1, Nhlrc2, Nnmt, Nr0b2, Nr3c1, Nrip1, Nt5e, Nupr1, Ocln, Onecut2, Orm1, Osbpl8, Osgin1, P2ry1, P2ry2, Pabpc4, Paqr9, Pemt, Pepd, Pgpep1, Pitpnm2, Pkdcc, Pklr, Pkp4, Pla2g12a,
Plekhb1, Pnpla3, Polg2, Poteml2, Pparg, Ppfibp1, Ppif, Ppm1k, Prxl2c, Psmd5, Ptgr1, Ptpn3, Ptprf, Ptprs, Rab7b, Rad51b, Raph1, Rarb, Rasd1, Rb1cc1, Rbm39, Rbp7, Rcan1, Rcan2, Reep5,
Reep6, Rell1, RGD1559600, Rnf19a, Rora, Rps27l, Rsad2, Rtn4ip1, Rxylt1, S100g, S1pr2, Sardh, Scarb1, Scd, Scly, Scn1b, Sdc1, Sdr42e1, Sec16b, Sec31a, Sectm1b, Serpina7, Slc16a13, Slc22a25, Slc2a5,
Slc35e3, Slc3a1, Slc43a1, Slc5a1, Slco1a4, Slco2a1, Snrk, Snx7, Spink1, Ssx2ip, Stac3, Stard13, Stat5a, Stat5b, Sult2a6, Tank, Tbcel, Tdo2, Tent5c, Tfrc, Thrsp, Tmcc2, Tmem106b, Tmem47, Tmem50b,
Tom1l2, Tpm4, Trappc6a, Trmt9b, Tsku, Tubb4b, Twnk, Ube2q2, Ucp2, Ugt2a1, Ugt2b1, Vav2, Vps26a, Vps53, Vxn, Zdhhc2, ZFP750, ZNF638, Znrf3, Zpr1
